Set: Allantoin_NCI-H1573
Species: Homo sapiens
Database: Harmonizome dataset Tahoe Therapeutics Tahoe 100M Perturbation Atlas
Description: Allantoin perturbation in NCI-H1573 cell line (Tahoe Therapeutics)
Set type: drug perturbation
Association: gene-drug perturbation associations by differential expression of gene following drug perturbation
Measurement: gene expression by RNA-seq

Increased expression (100):
- GAPDH (glyceraldehyde-3-phosphate dehydrogenase)
- MT2A (metallothionein 2A)
- FTH1 (ferritin heavy chain 1)
- TMSB10 (thymosin beta 10)
- LOC112694756 (uncharaterized LOC112694756)
- NDRG1 (N-myc downstream regulated 1)
- SEC61G (SEC61 translocon subunit gamma)
- FTL (ferritin light chain)
- EGR1 (early growth response 1)
- CYP24A1 (cytochrome P450 family 24 subfamily A member 1)
- RPS3 (ribosomal protein S3)
- GPRC5A (G protein-coupled receptor class C group 5 member A)
- RPLP1 (ribosomal protein lateral stalk subunit P1)
- PKM (pyruvate kinase M1/2)
- PHLDA1 (pleckstrin homology like domain family A member 1)
- CEACAM5 (CEA cell adhesion molecule 5)
- RPL37A (ribosomal protein L37a)
- TPT1 (tumor protein, translationally-controlled 1)
- STC1 (stanniocalcin 1)
- B2M (beta-2-microglobulin)
- CST3 (cystatin C)
- MCL1 (MCL1 apoptosis regulator, BCL2 family member)
- AREG (amphiregulin)
- RPS12 (ribosomal protein S12)
- CXCL8 (C-X-C motif chemokine ligand 8)
- ERO1A (endoplasmic reticulum oxidoreductase 1 alpha)
- ENO1 (enolase 1)
- RPS8 (ribosomal protein S8)
- PTMA (prothymosin alpha)
- IFI6 (interferon alpha inducible protein 6)
- S100A10 (S100 calcium binding protein A10)
- RPL31 (ribosomal protein L31)
- CEACAM6 (CEA cell adhesion molecule 6)
- MKNK2 (MAPK interacting serine/threonine kinase 2)
- PITPNC1 (phosphatidylinositol transfer protein cytoplasmic 1)
- RPL34 (ribosomal protein L34)
- RPL37 (ribosomal protein L37)
- SLC38A1 (solute carrier family 38 member 1)
- RPS6 (ribosomal protein S6)
- RPL30 (ribosomal protein L30)
- RPS19 (ribosomal protein S19)
- EIF1 (eukaryotic translation initiation factor 1)
- RPL35A (ribosomal protein L35a)
- RPL23 (ribosomal protein L23)
- MT1X (metallothionein 1X)
- RPS17 (ribosomal protein S17)
- CALM1 (calmodulin 1)
- S100A11 (S100 calcium binding protein A11)
- NR4A2 (nuclear receptor subfamily 4 group A member 2)
- RPS27 (ribosomal protein S27)
- NAMPT (nicotinamide phosphoribosyltransferase)
- CIB1 (calcium and integrin binding 1)
- YBX3 (Y-box binding protein 3)
- RPL11 (ribosomal protein L11)
- S100P (S100 calcium binding protein P)
- CPE (carboxypeptidase E)
- ANKRD12 (ankyrin repeat domain 12)
- NFKBIA (NFKB inhibitor alpha)
- RPL12 (ribosomal protein L12)
- BTG1 (BTG anti-proliferation factor 1)
- PGK1 (phosphoglycerate kinase 1)
- RPL36 (ribosomal protein L36)
- PABPC1 (poly(A) binding protein cytoplasmic 1)
- RPLP0 (ribosomal protein lateral stalk subunit P0)
- RPS29 (ribosomal protein S29)
- NSUN6 (NOP2/Sun RNA methyltransferase 6)
- RPS27A (ribosomal protein S27a)
- CEMIP (cell migration inducing hyaluronidase 1)
- RPL19 (ribosomal protein L19)
- BLZF1 (basic leucine zipper nuclear factor 1)
- RPS14 (ribosomal protein S14)
- RABGEF1 (RAB guanine nucleotide exchange factor 1)
- RACK1 (receptor for activated C kinase 1)
- RPS25 (ribosomal protein S25)
- UQCRB (ubiquinol-cytochrome c reductase binding protein)
- RPL9 (ribosomal protein L9)
- TPI1 (triosephosphate isomerase 1)
- LDHA (lactate dehydrogenase A)
- ELF3 (E74 like ETS transcription factor 3)
- LOC102724023 (glutamine amidotransferase class 1 domain containing 3B)
- RHOV (ras homolog family member V)
- RPS21 (ribosomal protein S21)
- RPS23 (ribosomal protein S23)
- RPL17-C18orf32 (RPL17-C18orf32 readthrough)
- NFKB1 (nuclear factor kappa B subunit 1)
- WSB1 (WD repeat and SOCS box containing 1)
- PLAUR (plasminogen activator, urokinase receptor)
- HLA-B (major histocompatibility complex, class I, B)
- S100A9 (S100 calcium binding protein A9)
- RPS24 (ribosomal protein S24)
- UBC (ubiquitin C)
- LAMB3 (laminin subunit beta 3)
- IER3 (immediate early response 3)
- RPL5 (ribosomal protein L5)
- RPLP2 (ribosomal protein lateral stalk subunit P2)
- ATF4 (activating transcription factor 4)
- HLA-A (major histocompatibility complex, class I, A)
- ID1 (inhibitor of DNA binding 1)
- MYL12A (myosin light chain 12A)
- RPL26 (ribosomal protein L26)

Decreased expression (100):
EGFR, ASPH, LMO7, PTPRM, THSD4, PATJ, AHNAK, HDLBP, LRBA, ZC3H11A, ARHGAP32, BRWD1, DSPP, SCEL, PDLIM5, TAS2R14, CAMTA1, MKI67, TXNRD1, MYOF, TMTC2, SLC7A11, DYNC1H1, FER, SOD2,
SHANK2, LRP12, MAML3, MON2, PDE4D, ZNF638, ARHGEF12, RIMS2, UGGT2, ECT2, ZBTB20, PPP6R3, TAOK1, EHBP1, NCOA2, SEC31A, USP9X, GCLC, GOLGB1, BIRC6, BRWD3, CES1, RICTOR, MGAT4C, SPIRE1,
USP53, USP34, FNIP1, FRYL, VPS13B, PDIA3, ANKRD17, LIMCH1, RAPGEF2, PAPOLA, MCU, INTS6, SIPA1L1, TBC1D8, UBR5, TRAPPC9, ZFC3H1, ARFGEF2, NBEAL1, ADGRV1, STRN3, MBOAT2, PUM2, CNOT1, LPP,
LGALS12, CD55, GSK3B, PTPRJ, SBF2, KMT2A, CANX, GFPT1, SUCO, TNS3, MARF1, MBD5, LHFPL2, ROBO1, TBC1D5, WDFY3, RAB10, ASCC3, VTI1A, AP3B1, BAZ2B, MRTFB, SP3, ARCN1, ZBTB1
